CPC014 A549 6H-hy-10159-10.0
Homo sapiens, Enrichr library LINCS L1000 Chem Pert

Set type: genes differentially expressed after treatment with a drug or compound
Resource: https://clue.io/

Up-regulated or higher (156):
ABCA5, ABI2, ACO2, ADAMTS7, ADH5, ADRA2A, ADRA2B, AGO2, AKR1B1, ALDH18A1, AMDHD2, ANP32A, ANXA11, APOOL, AQP1, ARID5B, ARSD, ART1, ATP11A, ATP1A1, ATP2B3, ATP2C1, ATXN10, ATXN2L, BAP1,
BCKDK, BCL10, BCLAF1, C11orf71, C5, CA4, CACNG4, CACNG5, CALU, CAMK1G, CARMIL1, CCDC59, CCR9, CD244, CDC20, CERS4, CHD8, CHMP1B, CHRNA3, CLDN7, CLN8, CNPY2, COPZ2, CORO1A, CRBN,
CST8, CYTH1, DCAF11, DHRS7, EDA2R, EDEM3, EIF2S2, EIF4E, EMC7, EPB41L3, ERC2, FBXL12, FFAR2, FGF5, FZD3, G6PC2, GDI2, GPR107, GPR22, GTF2H2B, HDAC6, HDC, HDGFL3, HEMK1, HEY1,
HKDC1, HMGA2, HNF4A, HNF4G, HOMER2, IDUA, IGHM, IL13RA1, INTS9, IPO5, JPT2, LAP3, LOXL3, MELK, MNAT1, MVB12B, NABP1, NALF2, NOS3, NOX4, NPAS1, NPEPL1, NQO2, NUDT7, PHKB,
PKLR, PLP1, PLS3, PLSCR2, PLSCR4, PLXDC1, PLXNA1, PODXL, POLR3F, PPP1R14B, PPP2R5D, PRCP, PREPL, PRX, RAD50, RAP1GAP, REEP4, REX1BD, RFPL2, RFX1, RGS5, RNASEH2A, RNH1, RPA1, RPL18,
RPL31, RREB1, SERPINB13, SIKE1, SLC22A1, SLC29A1, SLC30A10, SLC3A2, SLC5A6, SNAPC3, SNCA, SOX11, SPINK2, SPN, SPPL2B, SRC, SSTR3, STX1A, SYK, TMEM97, TRIM13, UBE2C, UBQLN2, UTP14A, WNT7A,
WSB2, XBP1, XK, ZNF148, ZNF586, ZNF768

Down-regulated or lower (13):
MARCKS, ITIH4, HFE, CLEC7A, PPP1R17, MAN2B1, DRD1, EIF5A, HTR3A, DNAH3, LMX1B, CEP164, AHCYL2
